Organism: Homo sapiens
Source: Enrichr library LINCS L1000 Chem Pert Consensus Sigs
Set type: genes differentially expressed after treatment with a drug or compound
Resource: https://maayanlab.cloud/sigcom-lincs/#/Download

Up-regulated or higher (245):
MS4A4A, GCHFR, HSPB1, MAGEA3, INSIG1, SMURF2, TLR4, CFD, LMNB1, MMD, NMU, BCL2A1, CRYM, PLP1, DCBLD2, PRKD3, RAB13, DUSP2, GMDS, PPP1CA, ADAM28, KRT19, TGM2, SPINK1, MAD2L1,
TSPAN13, CALB1, MTMR4, ANPEP, DEFB1, HMGCS2, HPGD, TIAM1, MREG, PSMD3, HS3ST1, CDKAL1, SLC25A5, SLC1A1, CHRDL1, STMN2, ALDOB, MYBL2, TMEM50B, HSPA8, SDC2, PLPPR1, RSL1D1, CD200, CIAO1,
AIM2, HPRT1, PROM1, RPL14, DHRS9, TSC22D1, PLSCR1, DCXR, ADORA2B, PEA15, KIF18A, FGFR3, RFC2, BPHL, LAMP3, EBP, FABP4, CCNB2, SNAP25, RGS13, PAX5, MCTP1, NUSAP1, YWHAB, MSL1,
DLGAP5, STUB1, CPA3, DCK, IDE, BZW2, TGFBR2, S100A2, TBC1D8, POLR2I, CYP4B1, FAM3C, DHRS3, RPS5, SCYL2, ITGB3, RAPGEFL1, S100A8, APBB2, DAXX, PSCA, ANXA4, CRELD2, CD44, ACKR1,
ENC1, MSH2, KCNJ15, ERAP2, MSMO1, KLHL23, HLA-DMA, MYCN, RAD51AP1, REG1B, PTPRO, GNAQ, NRN1, CLCA2, DEPP1, PFKFB3, CDK2AP2, MUC5AC, MED24, RARRES1, CFAP298, TPGS2, PADI3, MMP10, CD2AP,
DUOX2, FABP6, FASN, TBL1XR1, LPL, FZD6, ZNF184, SRC, PSMB3, ACTG2, ABI1, CASP2, AKR1C3, BAD, BTG3, UBE2C, ADAMDEC1, RASGRP1, SMS, CDC42, ACOT7, MTMR1, S100A7, MAGEA12, DENND1B,
GRB7, FSD1, RHOB, PTGER4, TOX3, UPK1B, PLA2G2A, FAR2, CD59, PODXL, LY75, MYCL, BCL11A, TUBB2A, SNTB1, RBM3, F3, AK4, TAGLN2, ADCY3, SETBP1, EXOSC4, CDC42EP3, REEP5, COX7A2L,
SLC6A6, DACH1, CCDC88A, SNX10, ZNF277, FOXC1, IDH2, FOXG1, SELENOP, FPGS, ZNF652, SCGB1A1, FGGY, GMCL1, PDHX, SINHCAF, ERBB4, MSMB, CYB5A, TMEM14A, ALDH1A3, COG7, ADH1B, IGFBP2, NQO1,
PHLDA1, SLC3A1, BCAT1, APOBEC3G, GRWD1, GALNT12, FHL1, CETN2, HOXA10, GLUL, CDC6, S100A9, TFEC, KIF20A, MAGEA6, PFKP, SERPINA3, TUBA1A, FGFR2, SLC27A2, MECOM, NUP85, ITGB1BP1, CLU, ENPP2,
CD52, TPBG, REG1A, DRAM1, SMARCD2, MDK, CCNA2, ZBTB18, TMT1A, TPM4, JPT1, CD48, GNPTAB, ALCAM, LMO4, FIBP, MMP12, ARID5B, SYT1, SOSTDC1

Down-regulated or lower (243):
DUSP7, BEX4, LEPROTL1, NPIPA1, DNAJB14, PLAAT3, ERAP1, EPYC, SLC47A1, PLCXD1, TBCA, SYNJ2, AMPD3, MSX1, CKMT2, ZNF721, SLCO3A1, DIPK1A, GMFG, OXA1L, GAS6, ENPP1, UPP1, MCCC2, LEF1,
MYH10, SEMA5A, RGS10, CSAD, ZC3H11A, COL3A1, MAOB, MTRR, PLXNC1, TIMP3, SLC39A14, COL15A1, MMP11, CX3CR1, PCNA, ASPN, ASAP3, STK38, PPP1R13B, DLC1, CDA, BHLHE41, TECPR2, KLK6, DSP,
RCHY1, ENAH, POU2AF1, ADO, IST1, TSPAN7, REEP1, PNN, HEXIM1, ESR1, TRAF3, RBP1, DOCK9, MTMR11, PDE4D, LYPD3, COL5A1, ASS1, S100P, PTPRD, ACBD3, CALCA, STAB1, PMEPA1, VAMP1,
SLTM, CSGALNACT1, MICALL2, SIDT2, MFAP2, MTUS1, PGAM1, CALCB, COL10A1, EDNRA, RCBTB2, GLRX, CYTL1, SHTN1, PLEC, CHD1, ABCA8, RET, MPPED2, MAGED1, CTSA, AEBP1, CILP, IFRD2, ADAM8,
MYO6, NELL2, PTP4A3, TPP1, RALB, ARMCX2, BTG2, COMP, TNPO1, COL16A1, GOLGA8H, ABCC5, DEGS1, TNFAIP6, EGR2, THBS2, LSM5, IRS1, TAF9, PPFIBP2, NR4A2, ADGRG2, OLFML2A, DYNC1H1, SMPD1,
ITGAE, ITM2A, COX7A1, NID2, CLC, CRISPLD2, KLHL21, ANGPTL2, PIK3C2B, SSPN, USP7, PILRB, GATA2, CCN3, ADA2, SERPINA5, FMOD, CTSK, HSPA1A, HOMER2, ADCY9, MPDZ, RASA1, LUM, ICAM2,
OSR2, BEX3, TBC1D12, NINL, ABHD4, IGF1, SCGB2A2, UBR4, SCGB1D2, BAZ2A, GALC, ECM2, NEFH, COL6A3, UGT2B17, PAEP, DDX10, LRRC15, TMPRSS3, TMEM45A, KRT16, LPAR6, TNFRSF10B, PLEKHM1, RELB,
RTN2, JAM3, FBXW12, PRG2, RGS1, PLXDC1, FBXO2, PLA2G4C, CCNB1, HSPG2, OLFML3, SCGB2A1, PEG3, POSTN, FRZB, PGF, CTH, SPP1, SFTPB, RCOR1, IL32, SLC7A5, ZBTB38, SNAI2, TNFRSF17,
CLEC11A, ECM1, TRPM4, STC2, DDX3X, TIMP1, SFRP4, EFEMP2, ARHGEF7, NVL, BGN, PRDX2, COLEC12, ISLR, HERPUD1, CHAC1, CEMIP, INHBA, NOTCH3, TBX3, MXRA8, COL5A2, SLC16A6, MXRA5, RPL39L,
PPWD1, MAN2A1, CD93, MAF, SPON2, NDUFB8, FSTL1, GPRASP1, SCUBE2, ZC3HAV1, CNIH4, DLK1, LAMP5, IL6R, KIF13B, AVIL, EFNB2, WASHC4

Gene list: MK-8033
